Organism: Homo sapiens
Source: Harmonizome dataset NIBR DRUG-seq U2OS MoA Box Gene Expression Profiles
Set type: drug perturbation
Association: gene-drug perturbation associations by differential expression of gene following drug perturbation
Measurement: gene expression by RNA-seq

Decreased expression (1):
PJA1

Gene list: AE-11-VB80_1uM
Dose=1uM, N-[(2s,3r)-3-Hydroxy-1-(Hydroxyamino)-1-Oxobutan-2-Yl]-4-(Phenylethynyl)benzamide (Novartis, 59697614)
Link: https://pubchem.ncbi.nlm.nih.gov/compound/59697614
